Silenced gene: HOMER1
Species: Homo sapiens
Database: CM4AI KOLF21J CRISPRi Gene Perturbation Atlas, Harmonizome

Up-regulated genes (227):
RNASE11, SPHKAP, PCDH8, RIPOR1, RPP21, HLA-B, CRB1, CLEC18B, TLDC2, PRX, SMIM5, WFDC8, TCHH, CD48, CYTH1, THEM5, SLC9A2, SP6, PNPLA1, EEA1, TTLL9, MNS1, WNT11, BATF2, FAM237B,
PTGS1, FNDC7, C22orf42, REELD1, RUNDC3A, DQX1, PRICKLE1, CFAP65, AWAT1, AGXT2, CNTF, WDCP, ME2, DMRT2, H1-6, TTC3, TTLL10, NXPE4, BLOC1S3, ADAT3, LOC124902436, TTC9, LTF, TAS2R31, HRH1,
SPMAP2L, GBP6, GFOD1, RPE65, TGFBR2, PPIA, C2CD4D, TRPM1, LY96, TPBGL, CYP3A43, DTWD1, DAPP1, IZUMO1, MYOZ2, BCORL1, CFAP99, CYP39A1, LYLDT1, OR56A1, CRYGB, DNAI7, H2AZ2, TRIM15, OR2A12,
HTR3E, LHFPL3, GOLGA8H, NCOA1, TYRP1, SYCE2, MTTP, CAB39L, GPRASP2, TSGA13, XPNPEP2, PSEN2, C8orf48, ANGPTL8, ZNF843, CRHR1, ZBBX, VGLL2, RERGL, CARS1, KCNK3, ZBTB34, MYH15, PRF1, SCX,
RANGAP1, RD3, MSX2, TMEM86A, C9orf50, SLC31A2, HMX1, MYOCOS, ITPK1, IL31RA, BTN1A1, DNAJC22, SOCS4, ATP6V1D, SNAPC3, BMPR1A, H3-5, CABCOCO1, SNRK, GALR3, S100G, SLC26A4, KLHL31, SCN10A, PCDHB11,
EIF2S3B, TMEM51, UBA7, TACSTD2, GOLGA6L9, PAX5, SERPINC1, HCRTR1, LAIR1, TULP3, QNG1, LPO, ZNF337, ABHD15, SLC22A13, CYP27B1, PNMA5, AQP1, HMX3, MYH7B, SECTM1, BHLHE40, CRHBP, LYZL6, CFHR3,
GRN, FBXO47, ASIC4, RTN4RL1, ACTL10, NMUR1, MYADML2, GGT6, SBK3, SLC26A11, NAP1L5, TP53INP2, ANKRD40CL, DGCR6, KLHL1, KLK2, CXCL13, CCER2, CHD8, PPARG, DMBX1, ZGLP1, ACKR3, SHCBP1L, CD34,
SPEGNB, PDE6A, GLT6D1, JPH1, RHAG, MYL7, SSTR1, KCNU1, LCNL1, YIPF6, WRAP73, FOXD1, CYP2C19, MRC1, SRMS, BHLHA15, TMEM204, SEPTIN14, ZIM2, MAS1, TRPC7, MPL, HEATR9, NOX3, OSBPL7,
CSTA, UPK3A, OR2T8, RAB3GAP1, DNAJC11, THAP9, TBPL2, TG, PGM3, RAB37, TRMT6, AGER, GADD45B, DUSP15, STX11, SPNS3, OR2B11, IGFL3, VPS35, APLN, CXorf58, MMUT, C1orf105, NXPH4, CES2,
SMIM41, SLC17A3
